Organism: Homo sapiens
Source: Harmonizome dataset CMAP Signatures of Differentially Expressed Genes for Small Molecules
Set type: small molecule perturbation
Association: gene-small molecule associations by differential expression of gene following small molecule perturbation
Measurement: gene expression by microarray

Increased expression (99):
- A2M (alpha-2-macroglobulin)
- ABCA2 (ATP binding cassette subfamily A member 2)
- ABCB9 (ATP binding cassette subfamily B member 9)
- ADAMTS12 (ADAM metallopeptidase with thrombospondin type 1 motif 12)
- AIF1 (allograft inflammatory factor 1)
- AKAP8L (A-kinase anchoring protein 8 like)
- AKT2 (AKT serine/threonine kinase 2)
- ALS2CL (ALS2 C-terminal like)
- AMELY (amelogenin Y-linked)
- AMPH (amphiphysin)
- ATP2B4 (ATPase plasma membrane Ca2+ transporting 4)
- BRF1 (BRF1 general transcription factor IIIB subunit)
- BUB1 (BUB1 mitotic checkpoint serine/threonine kinase)
- CA1 (carbonic anhydrase 1)
- CAMK1D (calcium/calmodulin dependent protein kinase ID)
- CAV2 (caveolin 2)
- CD177 (CD177 molecule)
- CD36 (CD36 molecule (CD36 blood group))
- CD48 (CD48 molecule)
- CD83 (CD83 molecule)
- CDH2 (cadherin 2)
- CHST3 (carbohydrate sulfotransferase 3)
- CIC (capicua transcriptional repressor)
- CNTNAP2 (contactin associated protein 2)
- COL1A1 (collagen type I alpha 1 chain)
- CSF1R (colony stimulating factor 1 receptor)
- CT62 (cancer/testis associated 62)
- CTSZ (cathepsin Z)
- DEF6 (DEF6 guanine nucleotide exchange factor)
- DISC1 (DISC1 scaffold protein)
- DPF1 (double PHD fingers 1)
- EDNRA (endothelin receptor type A)
- EGR3 (early growth response 3)
- EIF1AY (eukaryotic translation initiation factor 1A Y-linked)
- ELOVL2 (ELOVL fatty acid elongase 2)
- EMP1 (epithelial membrane protein 1)
- ETV7 (ETS variant transcription factor 7)
- F13A1 (coagulation factor XIII A chain)
- GM2A (ganglioside GM2 activator)
- GNAS (GNAS complex locus)
- GPR143 (G protein-coupled receptor 143)
- GRIN2B (glutamate ionotropic receptor NMDA type subunit 2B)
- GSK3A (glycogen synthase kinase 3 alpha)
- H2BC15 (H2B clustered histone 15)
- HDAC11 (histone deacetylase 11)
- HDAC7 (histone deacetylase 7)
- HSD3B1 (hydroxy-delta-5-steroid dehydrogenase, 3 beta- and steroid delta-isomerase 1)
- IFI6 (interferon alpha inducible protein 6)
- ITGAX (integrin subunit alpha X)
- KCNJ5 (potassium inwardly rectifying channel subfamily J member 5)
- KCNK2 (potassium two pore domain channel subfamily K member 2)
- KLHL25 (kelch like family member 25)
- LDLR (low density lipoprotein receptor)
- LIF (LIF interleukin 6 family cytokine)
- LIN28A (lin-28 RNA binding posttranscriptional regulator A)
- LLGL1 (LLGL scribble cell polarity complex component 1)
- LMO1 (LIM domain only 1)
- MAOB (monoamine oxidase B)
- MAPK14 (mitogen-activated protein kinase 14)
- MCFD2 (multiple coagulation factor deficiency 2, ER cargo receptor complex subunit)
- MNMIP1 (manchette microtubule inner protein 1)
- MS4A1 (membrane spanning 4-domains A1)
- MUC4 (mucin 4, cell surface associated)
- MVP (major vault protein)
- MYH14 (myosin heavy chain 14)
- NCKIPSD (NCK interacting protein with SH3 domain)
- NKX6-1 (NK6 homeobox 1)
- NLRP3 (NLR family pyrin domain containing 3)
- OLFM4 (olfactomedin 4)
- OSBPL10 (oxysterol binding protein like 10)
- PFKFB4 (6-phosphofructo-2-kinase/fructose-2,6-biphosphatase 4)
- PLEKHF1 (pleckstrin homology and FYVE domain containing 1)
- POM121L9P (POM121 transmembrane nucleoporin like 9, pseudogene)
- PPP1R37 (protein phosphatase 1 regulatory subunit 37)
- PRDM14 (PR/SET domain 14)
- RAB40C (RAB40C, member RAS oncogene family)
- RAP2A (RAP2A, member of RAS oncogene family)
- RBBP9 (RB binding protein 9, serine hydrolase)
- RBMS2 (RNA binding motif single stranded interacting protein 2)
- RORC (RAR related orphan receptor C)
- S100A8 (S100 calcium binding protein A8)
- SAYSD1 (SAYSVFN motif domain containing 1)
- SIGLEC1 (sialic acid binding Ig like lectin 1)
- SLC15A1 (solute carrier family 15 member 1)
- SLC16A5 (solute carrier family 16 member 5)
- SLC49A3 (solute carrier family 49 member 3)
- SPINK5 (serine peptidase inhibitor Kazal type 5)
- TBXA2R (thromboxane A2 receptor)
- TENT5C (terminal nucleotidyltransferase 5C)
- TGFA (transforming growth factor alpha)
- TP53AIP1 (tumor protein p53 regulated apoptosis inducing protein 1)
- TP63 (tumor protein p63)
- TPSAB1 (tryptase alpha/beta 1)
- TRIM3 (tripartite motif containing 3)
- TRPM2 (transient receptor potential cation channel subfamily M member 2)
- TSC2 (TSC complex subunit 2)
- USP27X (ubiquitin specific peptidase 27 X-linked)
- ZFTRAF1 (zinc finger TRAF-type and ring finger containing 1)
- ZMAT4 (zinc finger matrin-type 4)

Decreased expression (97):
- HERC5 (HECT and RLD domain containing E3 ubiquitin protein ligase 5)
- CRISPLD2 (cysteine rich secretory protein LCCL domain containing 2)
- ZNF623 (zinc finger protein 623)
- CCT6B (chaperonin containing TCP1 subunit 6B)
- RHPN1-AS1 (RHPN1 antisense RNA 1)
- PRSS53 (serine protease 53)
- INPP1 (inositol polyphosphate-1-phosphatase)
- SRD5A3 (steroid 5 alpha-reductase 3)
- LZTS3 (leucine zipper tumor suppressor family member 3)
- B9D2 (B9 domain containing 2)
- LRFN3 (leucine rich repeat and fibronectin type III domain containing 3)
- FAAP24 (FA core complex associated protein 24)
- EXD3 (exonuclease 3'-5' domain containing 3)
- MICOS10P1 (MICOS10 pseudogene 1)
- C1orf159 (chromosome 1 open reading frame 159)
- SLC67A1-AS (SLC67A1 antisense RNA)
- ALG12 (ALG12 alpha-1,6-mannosyltransferase)
- PLPPR1 (phospholipid phosphatase related 1)
- FAM204A (family with sequence similarity 204 member A)
- TRPM4 (transient receptor potential cation channel subfamily M member 4)
- XYLT1 (xylosyltransferase 1)
- RPL23AP32 (ribosomal protein L23a pseudogene 32)
- PIGQ (phosphatidylinositol glycan anchor biosynthesis class Q)
- CATSPERZ (catsper channel auxiliary subunit zeta)
- CD1A (CD1a molecule)
- SGCE (sarcoglycan epsilon)
- NACA2 (nascent polypeptide associated complex subunit alpha 2)
- UPK2 (uroplakin 2)
- OSMR (oncostatin M receptor)
- POM121 (POM121 transmembrane nucleoporin)
- MAP3K20 (mitogen-activated protein kinase kinase kinase 20)
- PAX9 (paired box 9)
- PDPR (pyruvate dehydrogenase phosphatase regulatory subunit)
- CUL9 (cullin 9)
- HOXA4 (homeobox A4)
- ZNF442 (zinc finger protein 442)
- ZKSCAN3 (zinc finger with KRAB and SCAN domains 3)
- TOLLIP (toll interacting protein)
- RAB33B (RAB33B, member RAS oncogene family)
- FMO4 (flavin containing dimethylaniline monoxygenase 4)
- OVGP1 (oviductal glycoprotein 1)
- SLC12A8 (solute carrier family 12 member 8)
- ZNF446 (zinc finger protein 446)
- SEMA4A (semaphorin 4A)
- RAB3A (RAB3A, member RAS oncogene family)
- ETV6 (ETS variant transcription factor 6)
- IQCC (IQ motif containing C)
- ZNF276 (zinc finger protein 276)
- SMIM14 (small integral membrane protein 14)
- GAREM1 (GRB2 associated regulator of MAPK1 subtype 1)
- IGFBP6 (insulin like growth factor binding protein 6)
- HOXB2 (homeobox B2)
- SCPEP1 (serine carboxypeptidase 1)
- PLEKHA6 (pleckstrin homology domain containing A6)
- PDE6B (phosphodiesterase 6B)
- RPS6KA1 (ribosomal protein S6 kinase A1)
- ABL2 (ABL proto-oncogene 2, non-receptor tyrosine kinase)
- ARSB (arylsulfatase B)
- KRT15 (keratin 15)
- GLB1L (galactosidase beta 1 like)
- FGF6 (fibroblast growth factor 6)
- ZBED1 (zinc finger BED-type containing 1)
- PLA2G3 (phospholipase A2 group III)
- HDAC5 (histone deacetylase 5)
- KIF13B (kinesin family member 13B)
- VIM (vimentin)
- SLC7A9 (solute carrier family 7 member 9)
- ADTRP (androgen dependent TFPI regulating protein)
- MECR (mitochondrial trans-2-enoyl-CoA reductase)
- FZD4 (frizzled class receptor 4)
- PLXNA3 (plexin A3)
- TWSG1 (twisted gastrulation BMP signaling modulator 1)
- MATK (megakaryocyte-associated tyrosine kinase)
- ARHGDIB (Rho GDP dissociation inhibitor beta)
- KLRG1 (killer cell lectin like receptor G1)
- ARID3B (AT-rich interaction domain 3B)
- EMSY (EMSY transcriptional repressor, BRCA2 interacting)
- SDC3 (syndecan 3)
- TRAIP (TRAF interacting protein)
- SYNC (syncoilin, intermediate filament protein)
- C1QTNF3 (C1q and TNF related 3)
- PACS1 (phosphofurin acidic cluster sorting protein 1)
- POLL (DNA polymerase lambda)
- TAB1 (TGF-beta activated kinase 1 (MAP3K7) binding protein 1)
- CA5BP1 (carbonic anhydrase 5B pseudogene 1)
- BHLHE41 (basic helix-loop-helix family member e41)
- CBL (Cbl proto-oncogene)
- GNG4 (G protein subunit gamma 4)
- ZNF16 (zinc finger protein 16)
- MUL1 (mitochondrial E3 ubiquitin protein ligase 1)
- MDM4 (MDM4 regulator of p53)
- KANSL1L (KAT8 regulatory NSL complex subunit 1 like)
- FADS2 (fatty acid desaturase 2)
- SETD1B (SET domain containing 1B, histone lysine methyltransferase)
- DSCAM (DS cell adhesion molecule)
- VPS50 (VPS50 subunit of EARP/GARPII complex)
- SLCO2A1 (solute carrier organic anion transporter family member 2A1)

Gene set: alpha-estradiol-5570
